Gene list: Busulfan_NCI-H2030
Species: Homo sapiens
Database: Harmonizome dataset Tahoe Therapeutics Tahoe 100M Perturbation Atlas
Description: Busulfan perturbation in NCI-H2030 cell line (Tahoe Therapeutics)
Set type: drug perturbation
Association: gene-drug perturbation associations by differential expression of gene following drug perturbation
Measurement: gene expression by RNA-seq

Increased expression (100):
PDE4D, FTH1, PLOD2, MCL1, DOCK4, IGFBP3, IMMP2L, SOD2, GAPDH, BIRC3, WWOX, FNDC3B, ARHGAP26, GRAMD1B, ATXN1, DST, ITGA2, ZSWIM6, SAMD4A, GBE1, ITGB1, KTN1, HSP90AB1, IL6, FAM107B,
VPS13B, BMP6, PPFIBP1, SEMA3C, PDIA3, AGAP1, LAMC2, ELL2, PTPRJ, TPM3, ALCAM, KIAA0319, SLC35F3, EDIL3, CDCP1, GOLGB1, PM20D1, MYO1E, EPAS1, POTEF, PDE10A, PRKCE, ANGPTL4, SMYD3, RSPO3,
CYP24A1, PYGL, GLS2, TANC2, APLP2, CXCL8, LDHA, PHLDB2, GALNT2, DOCK5, RPS2, TPM4, CCPG1, FHIT, ASAP2, HIVEP2, TPM1, ITPR2, CALM1, PRELID2, MACF1, TFPI, PDLIM5, MGAT5, SMOC1,
ERRFI1, NFKB1, ITGAV, TEAD1, SERPINE2, LGALS1, CEMIP2, ABTB2, HSPD1, PRKD1, STC1, ZC3HAV1, SYAP1, NEBL, CALD1, MYOF, FOS, GNAQ, MAML3, BTBD9, CHD1L, DYNC1H1, ATP11A, SPOCK1, PTPRM

Decreased expression (100):
- TMSB10 (thymosin beta 10)
- TXNRD1 (thioredoxin reductase 1)
- PTMA (prothymosin alpha)
- HDAC9 (histone deacetylase 9)
- IGF2 (insulin like growth factor 2)
- FTL (ferritin light chain)
- HSPA5 (heat shock protein family A (Hsp70) member 5)
- RPS4Y1 (ribosomal protein S4 Y-linked 1)
- SLC38A2 (solute carrier family 38 member 2)
- RBM39 (RNA binding motif protein 39)
- WDR43 (WD repeat domain 43)
- MKLN1 (muskelin 1)
- RPS21 (ribosomal protein S21)
- RPL23 (ribosomal protein L23)
- MT2A (metallothionein 2A)
- CYP1B1 (cytochrome P450 family 1 subfamily B member 1)
- TM4SF1 (transmembrane 4 L six family member 1)
- EIF1 (eukaryotic translation initiation factor 1)
- ANKRD11 (ankyrin repeat domain 11)
- RAD21 (RAD21 cohesin complex component)
- ERBIN (erbb2 interacting protein)
- CAVIN1 (caveolae associated protein 1)
- ECT2 (epithelial cell transforming 2)
- LMNA (lamin A/C)
- PPP2R2A (protein phosphatase 2 regulatory subunit Balpha)
- KDM3A (lysine demethylase 3A)
- YBX3 (Y-box binding protein 3)
- AP2B1 (adaptor related protein complex 2 subunit beta 1)
- MARCHF6 (membrane associated ring-CH-type finger 6)
- TPT1 (tumor protein, translationally-controlled 1)
- MTHFD1L (methylenetetrahydrofolate dehydrogenase (NADP+ dependent) 1 like)
- ZFAND3 (zinc finger AN1-type containing 3)
- CYRIB (CYFIP related Rac1 interactor B)
- RPL19 (ribosomal protein L19)
- TBL1XR1 (TBL1X/Y related 1)
- KHDC4 (KH domain containing 4, pre-mRNA splicing factor)
- PUM1 (pumilio RNA binding family member 1)
- RPL31 (ribosomal protein L31)
- RBM25 (RNA binding motif protein 25)
- RHEB (Ras homolog, mTORC1 binding)
- PAWR (pro-apoptotic WT1 regulator)
- ACTG1 (actin gamma 1)
- BHLHE40 (basic helix-loop-helix family member e40)
- EWSR1 (EWS RNA binding protein 1)
- IER3 (immediate early response 3)
- PTK2 (protein tyrosine kinase 2)
- SF3B2 (splicing factor 3b subunit 2)
- ZNF207 (zinc finger protein 207)
- RPL4 (ribosomal protein L4)
- RSL1D1 (ribosomal L1 domain containing 1)
- RPL35A (ribosomal protein L35a)
- USP3 (ubiquitin specific peptidase 3)
- PFDN2 (prefoldin subunit 2)
- PABPC1 (poly(A) binding protein cytoplasmic 1)
- ACACA (acetyl-CoA carboxylase alpha)
- RPS27A (ribosomal protein S27a)
- ANKRD28 (ankyrin repeat domain 28)
- SETD5 (SET domain containing 5)
- SERF2 (small EDRK-rich factor 2)
- HNRNPH1 (heterogeneous nuclear ribonucleoprotein H1)
- HNRNPU (heterogeneous nuclear ribonucleoprotein U)
- RHOA (ras homolog family member A)
- RPS29 (ribosomal protein S29)
- KCNQ5 (potassium voltage-gated channel subfamily Q member 5)
- XRCC5 (X-ray repair cross complementing 5)
- BICC1 (BicC family RNA binding protein 1)
- EIF4A1 (eukaryotic translation initiation factor 4A1)
- RPS23 (ribosomal protein S23)
- NOL10 (nucleolar protein 10)
- SIK3 (SIK family kinase 3)
- APP (amyloid beta precursor protein)
- IST1 (IST1 factor associated with ESCRT-III)
- ATXN2L (ataxin 2 like)
- HNRNPA2B1 (heterogeneous nuclear ribonucleoprotein A2/B1)
- GARS1 (glycyl-tRNA synthetase 1)
- CAP1 (cyclase associated actin cytoskeleton regulatory protein 1)
- EIF3H (eukaryotic translation initiation factor 3 subunit H)
- MBNL1 (muscleblind like splicing regulator 1)
- GNB1 (G protein subunit beta 1)
- MORF4L1 (mortality factor 4 like 1)
- TNRC6B (trinucleotide repeat containing adaptor 6B)
- SMAD2 (SMAD family member 2)
- FUS (FUS DNA/RNA binding protein)
- ILF2 (interleukin enhancer binding factor 2)
- TFG (trafficking from ER to golgi regulator)
- HIF1A (hypoxia inducible factor 1 subunit alpha)
- NTN4 (netrin 4)
- SLC7A11 (solute carrier family 7 member 11)
- FBXO11 (F-box protein 11)
- NOP58 (NOP58 ribonucleoprotein)
- NRG1 (neuregulin 1)
- KPNB1 (karyopherin subunit beta 1)
- ASXL1 (ASXL transcriptional regulator 1)
- RASAL2 (RAS protein activator like 2)
- UBAP2L (ubiquitin associated protein 2 like)
- FDPS (farnesyl diphosphate synthase)
- CDK12 (cyclin dependent kinase 12)
- BABAM2 (BRISC and BRCA1 A complex member 2)
- LAPTM4A (lysosomal protein transmembrane 4 alpha)
- RPL36 (ribosomal protein L36)
